Organism: Homo sapiens
Source: Enrichr library RummaGEO DrugPerturbations 2025
Set type: genes differentially expressed after treatment with a drug or compound
Resource: https://rummageo.com/

Up-regulated or higher (42):
ADCY8, ANTXRL, ARAP1, ARFIP2, ASB11, BCKDK, CCER2, DHX16, DPM2, ECH1, EIF3CL, FARSA, FOXRED1, GET3, GPR108, INPPL1, KATNIP, LPIN3, LSM10, MARK4, NCKIPSD, NDUFA13, NGFR, NXPE2, ORM2,
PDE1C, PLEKHG6, PRLR, PTPN20, RIPOR1, RNF44, RPS28, RUSF1, SLFN11, SPSB1, SYVN1, TIMM17B, TRIM74, TTC38, TUBG1, UBQLN4, UQCRC1

Down-regulated or lower (89):
AQR ARB2A ARHGAP11A ASZ1 ATP6V1D BLOC1S6 CALHM1 CBLL1 CCDC187 CCNYL1 CDC16 CDC37L1 CDC73 CEP57L1 CHUK CKAP2L CLSPN COPS2 EIF1AX EIF4G2 EXOC1 FAM133B FBXO5 FOXN2 GCSH
GLMN GNG10 GNG12 HECTD2 HNRNPR KIF11 KIF2A KRCC1 KRR1 KTN1 LBR LIG4 MAP3K7 MAPK1 MMGT1 MMP3 MTERF1 NOX3 NRAS NUDT12 PALB2 PHAX PLCL1 PPIP5K2 PRPF40A
PSMD6 PTGES3 PYGO1 QSER1 RAB18 RAMP2 RBM34 RXYLT1 SCAF11 SEC11C SENP1 SFR1 SPPL2A SREK1 SRPK1 SRSF1 STRN3 SUPT16H TEDDM1 TERF1 THAP12 TMED5 TMF1 TMX3 TXNDC9
TYW3 VMA21 VPS37A VPS4B VPS50 VTA1 WDR36 ZC3H13 ZC3H14 ZMPSTE24 ZNF254 ZNF440 ZNF480 ZNF569

Gene set: GSE111247 2 V 9 TEMOZOLOMIDE HUMAN
Study: GSE111247
